# CPC001 HA1E 24H-pdgf receptor tyrosine kinase inhibitor i-10.0

Organism: Homo sapiens
Source: Enrichr library LINCS L1000 Chem Pert
Set type: genes differentially expressed after treatment with a drug or compound
Resource: https://clue.io/

Up-regulated or higher (57):
- ABAT (4-aminobutyrate aminotransferase)
- ABCA1 (ATP binding cassette subfamily A member 1)
- ADH5 (alcohol dehydrogenase 5 (class III), chi polypeptide)
- AHR (aryl hydrocarbon receptor)
- AKAP13 (A-kinase anchoring protein 13)
- ALDH9A1 (aldehyde dehydrogenase 9 family member A1)
- ALDOA (aldolase, fructose-bisphosphate A)
- ANKRD49 (ankyrin repeat domain 49)
- APOF (apolipoprotein F)
- ASMTL (acetylserotonin O-methyltransferase like)
- ASRGL1 (asparaginase and isoaspartyl peptidase 1)
- ATXN10 (ataxin 10)
- CACNA1G (calcium voltage-gated channel subunit alpha1 G)
- CBLL1 (Cbl proto-oncogene like 1)
- CCND2 (cyclin D2)
- CD320 (CD320 molecule)
- CDC42EP1 (CDC42 effector protein 1)
- CDHR1 (cadherin related family member 1)
- CEP76 (centrosomal protein 76)
- CGGBP1 (CGG triplet repeat binding protein 1)
- CHCHD7 (coiled-coil-helix-coiled-coil-helix domain containing 7)
- CHRNA2 (cholinergic receptor nicotinic alpha 2 subunit)
- CLEC1B (C-type lectin domain family 1 member B)
- CLN3 (CLN3 lysosomal/endosomal transmembrane protein, battenin)
- CPD (carboxypeptidase D)
- CRB1 (crumbs cell polarity complex component 1)
- CTNNAL1 (catenin alpha like 1)
- CYP1A2 (cytochrome P450 family 1 subfamily A member 2)
- DSP (desmoplakin)
- DTL (denticleless E3 ubiquitin protein ligase adapter)
- DYNC2LI1 (dynein cytoplasmic 2 light intermediate chain 1)
- ELK4 (ETS transcription factor ELK4)
- ERLIN1 (ER lipid raft associated 1)
- FERMT2 (FERM domain containing kindlin 2)
- FRS2 (fibroblast growth factor receptor substrate 2)
- G3BP2 (G3BP stress granule assembly factor 2)
- GBE1 (1,4-alpha-glucan branching enzyme 1)
- IER3 (immediate early response 3)
- IFT122 (intraflagellar transport 122)
- IMPG1 (interphotoreceptor matrix proteoglycan 1)
- INPP5D (inositol polyphosphate-5-phosphatase D)
- INVS (inversin)
- ITGB1BP1 (integrin subunit beta 1 binding protein 1)
- MAPRE3 (microtubule associated protein RP/EB family member 3)
- MISP (mitotic spindle positioning)
- OSGIN1 (oxidative stress induced growth inhibitor 1)
- PRNP (prion protein (Kanno blood group))
- PRPF18 (pre-mRNA processing factor 18)
- RAD50 (RAD50 double strand break repair protein)
- RNF167 (ring finger protein 167)
- SGF29 (SAGA complex associated factor 29)
- SIGLEC8 (sialic acid binding Ig like lectin 8)
- SNCA (synuclein alpha)
- SPICE1 (spindle and centriole associated protein 1)
- TANK (TRAF family member associated NFKB activator)
- ZP2 (zona pellucida glycoprotein 2)
- ZRSR2 (zinc finger CCCH-type, RNA binding motif and serine/arginine rich 2)

Down-regulated or lower (103):
- PTK2B (protein tyrosine kinase 2 beta)
- HHEX (hematopoietically expressed homeobox)
- PTGES (prostaglandin E synthase)
- HCN2 (hyperpolarization activated cyclic nucleotide gated potassium and sodium channel 2)
- DCC (DCC netrin 1 receptor)
- EHMT1 (euchromatic histone lysine methyltransferase 1)
- CBFA2T2 (CBFA2/RUNX1 partner transcriptional co-repressor 2)
- PVR (PVR cell adhesion molecule)
- CCDC25 (coiled-coil domain containing 25)
- CLEC7A (C-type lectin domain containing 7A)
- DRAM1 (DNA damage regulated autophagy modulator 1)
- TM9SF2 (transmembrane 9 superfamily member 2)
- ACSBG1 (acyl-CoA synthetase bubblegum family member 1)
- CHRDL1 (chordin like 1)
- PVRIG (PVR related immunoglobulin domain containing)
- ATP2C1 (ATPase secretory pathway Ca2+ transporting 1)
- DTX2 (deltex E3 ubiquitin ligase 2)
- DNAJC4 (DnaJ heat shock protein family (Hsp40) member C4)
- ARID5B (AT-rich interaction domain 5B)
- ACRV1 (acrosomal vesicle protein 1)
- RALGDS (ral guanine nucleotide dissociation stimulator)
- COASY (Coenzyme A synthase)
- FGFR2 (fibroblast growth factor receptor 2)
- NOS2 (nitric oxide synthase 2)
- HTR3A (5-hydroxytryptamine receptor 3A)
- GLP2R (glucagon like peptide 2 receptor)
- NPR2 (natriuretic peptide receptor 2)
- RADX (RPA1 related single stranded DNA binding protein, X-linked)
- DHRS2 (dehydrogenase/reductase 2)
- B4GALT7 (beta-1,4-galactosyltransferase 7)
- ABCA6 (ATP binding cassette subfamily A member 6)
- APC2 (APC regulator of Wnt signaling pathway 2)
- NOTCH1 (notch receptor 1)
- CYSLTR2 (cysteinyl leukotriene receptor 2)
- CCL5 (C-C motif chemokine ligand 5)
- ABCA5 (ATP binding cassette subfamily A member 5)
- ARHGAP32 (Rho GTPase activating protein 32)
- BMP15 (bone morphogenetic protein 15)
- CD6 (CD6 molecule)
- CEP85 (centrosomal protein 85)
- ID4 (inhibitor of DNA binding 4)
- AGK (acylglycerol kinase)
- CACNG4 (calcium voltage-gated channel auxiliary subunit gamma 4)
- ADRB3 (adrenoceptor beta 3)
- ADCY2 (adenylate cyclase 2)
- GNB5 (G protein subunit beta 5)
- BATF (basic leucine zipper ATF-like transcription factor)
- CEP135 (centrosomal protein 135)
- FNDC4 (fibronectin type III domain containing 4)
- AP1M2 (adaptor related protein complex 1 subunit mu 2)
- PSMC6 (proteasome 26S subunit, ATPase 6)
- CREBL2 (cAMP responsive element binding protein like 2)
- BEX4 (brain expressed X-linked 4)
- FGA (fibrinogen alpha chain)
- LPCAT4 (lysophosphatidylcholine acyltransferase 4)
- CCDC91 (coiled-coil domain containing 91)
- PTPN1 (protein tyrosine phosphatase non-receptor type 1)
- DSG2 (desmoglein 2)
- CLCN7 (Cl-/H+ antiporter 7)
- ID3 (inhibitor of DNA binding 3)
- DTNA (dystrobrevin alpha)
- ARHGAP33 (Rho GTPase activating protein 33)
- SLC5A6 (solute carrier family 5 member 6)
- BCLAF1 (BCL2 associated transcription factor 1)
- NALF2 (NALCN channel auxiliary factor 2)
- KLHL22 (kelch like family member 22)
- PPIG (peptidylprolyl isomerase G)
- ATP8A1 (ATPase phospholipid transporting 8A1)
- EIF5A (eukaryotic translation initiation factor 5A)
- BLZF1 (basic leucine zipper nuclear factor 1)
- APRT (adenine phosphoribosyltransferase)
- NR2E3 (nuclear receptor subfamily 2 group E member 3)
- EIF3M (eukaryotic translation initiation factor 3 subunit M)
- PTGS1 (prostaglandin-endoperoxide synthase 1)
- CDC14B (cell division cycle 14B)
- ALDH2 (aldehyde dehydrogenase 2 family member)
- NAXD (NAD(P)HX dehydratase)
- ATF5 (activating transcription factor 5)
- CD7 (CD7 molecule)
- CACNG5 (calcium voltage-gated channel auxiliary subunit gamma 5)
- GOLGA1 (golgin A1)
- ALDH7A1 (aldehyde dehydrogenase 7 family member A1)
- URI1 (URI1 prefoldin like chaperone)
- AKR1C1 (aldo-keto reductase family 1 member C1)
- CTBP2 (C-terminal binding protein 2)
- ARHGAP28 (Rho GTPase activating protein 28)
- CENPS (centromere protein S)
- UBE2J1 (ubiquitin conjugating enzyme E2 J1)
- DR1 (down-regulator of transcription 1)
- CA12 (carbonic anhydrase 12)
- IL22RA1 (interleukin 22 receptor subunit alpha 1)
- EGOT (eosinophil granule ontogeny transcript)
- AP1S1 (adaptor related protein complex 1 subunit sigma 1)
- DPYD (dihydropyrimidine dehydrogenase)
- EPB41L1 (erythrocyte membrane protein band 4.1 like 1)
- GULP1 (GULP PTB domain containing engulfment adaptor 1)
- XBP1 (X-box binding protein 1)
- LYRM1 (LYR motif containing 1)
- DSCR4 (Down syndrome critical region 4)
- COL8A1 (collagen type VIII alpha 1 chain)
- CARMIL1 (capping protein regulator and myosin 1 linker 1)
- ESRRA (estrogen related receptor alpha)
- KLK13 (kallikrein related peptidase 13)
